Organism: Homo sapiens
Source: Enrichr library L1000 Kinase and GPCR Perturbations
Set type: genes differentially expressed after knockdown, knockout, mutation or overexpression of the named gene
Resource: https://clue.io/

Up-regulated or higher (300):
ABCC6, ACADSB, ACHE, ACOT7, ACSL3, ADAM30, ADCY2, AFF2, AGPAT4, AGRP, AHDC1, AKR1C4, ALDOAP2, ALX4, APBA1, APOF, ARHGAP25, ARVCF, ASIC2, ASMT, ATP11A, ATP8A2, ATPAF2, AVPR1A, BBOX1,
BHMT, BIRC3, BIRC7, BRMS1, BRS3, BTN2A3P, C8ORF60, CABP2, CACNA1I, CAMK1G, CARD9, CCDC121, CCT8L2, CDK20, CDS2, CEACAM21, CEBPA, CFAP74, CHAT, CHD4, CHEK2, CIB2, CIITA, CLDN11, CNOT4,
CNTNAP3B, COMT, COPG2IT1, CPNE6, CPT2, CREBBP, CSF2RA, CSGALNACT1, CST8, CTIF, CUL3, CYP11B2, CYP2B6, DCHS2, DENND4B, DGLUCY, DISC1, DLGAP2, DNAH3, DNAI1, DNAI4, DNTTIP2, DOC2A, DRC8, ECE2,
ECSIT, EFCAB6, EFNB1, EPS15L1, ERICH1, ERN1, ETFA, ETFB, ETV2, EVL, FAM182B, FAM204A, FAM215A, FAM53B, FBL, FBXL8, FBXW10B, FCAR, FETUB, FFAR3, FGFR2, FLI1, FLJ11292, FLJ11710, FOXB1,
FOXL1, FOXO4, FPR1, GABRB2, GADD45A, GCKR, GJB4, GNAO1, GNG3, GOLGA2P5, GPR173, GPR4, GPR75, GRHPR, GRIP2, GUCY2D, H2AX, H3C12, H3C3, H4C7, HCG9, HIF3A, HLA-DOA, HOXA7, HOXD9,
HS3ST3B1, HSD3B1, ID2, IFNA21, IFNA7, IGSF6, IKZF1, IL17A, IL9R, INSL3, IPO7, ISYNA1, KCNA1, KCNAB2, KCTD17, KDM4A, KHDRBS2, KIAA0319, KIAA1654, KIF1A, KIR3DX1, KLC2, KLHL2, LGI1, LILRA1,
LIPA, LLPH, LOC100131825, LOC100507284, LOC257152, LPAL2, LPAR2, LPO, LRRC59, LSM4, LTB4R2, LUZP1, MAG, MAP3K11, MASP1, MASP2, MAU2, MBL1P, MC2R, MC3R, MCF2, MEOX2, MLLT10, MOS, NBN,
NEK11, NEU3, NGDN, NOD1, NR1H4, NR1I3, NSUN5P1, NUP43, NUP50, ODAD2, OGA, OPRPN, OR2B2, OR2S2, OR5I1, OR7A17, OR7E19P, OR7E47P, OTOR, PABPN1, PAN2, PAX3, PCDHGA8, PCSK6, PDE5A,
PDGFB, PDIA2, PFKFB1, PHC3, PLA2G2E, PLA2G6, PLAAT4, PLD1, PLEK, PLEKHG3, PLPPR3, PLSCR2, POLE, POP4, POU2F1, PPP1CA, PPP1R37, PPY2P, PRKAR1B, PRKN, PRY, PSG7, PSKH1, PTCH2, PVT1,
PYGM, QTGAL, RALGDS, RAPGEF5, RAX, RBM12, RCVRN, RGR, RGS14, RIBC2, RNF2, ROS1, RPL23AP7, S100A13, SAA3P, SARDH, SARS2, SCN10A, SCN2B, SCN8A, SEC14L3, SERINC1, SERP1, SH3PXD2A, SIX5,
SLC12A4, SLC13A4, SLC27A2, SLC6A12, SLC7A4, SLCO1A2, SLIT1, SMG6, SMIM7, SOX1, SOX2, SPN, SSTR5, STRN4, SYN3, SYNGR4, TAAR5, TBC1D2B, TCP10L, TEX28, TFCP2L1, TGFB2, THRA, TMEM134, TMEM212,
TMEM97, TRAPPC6A, TREX2, TRHR, TSNAXIP1, TTBK2, TTI2, TTLL12, TTPA, TUB, UBE2O, UBE3A, UBXN8, VAMP3, VIPR2, VPS51, WNT16, WRNIP1, WSCD2, ZNF197, ZNF205-AS1, ZNF528, ZNF669, ZNF771, ZNHIT6

Down-regulated or lower (300):
ELK3, GRAP, TARDBP, NPEPL1, GPSM3, EDA, RPLP1, EMC3, DNAI7, B4GALT1, TRAPPC10, RFC5, CTNNA1, SPG21, CENPA, TLCD3A, TADA2A, C8orf44, DAB1, ST8SIA2, UBE2G2, ATOSB, ELF3, THOP1, GNL3LP1,
SMARCD1, GMPPB, DDX27, MAPK8IP1, VIM, FOXN1, P3H3, POGLUT1, CAPN11, SPSB1, PGR, MTCL2, BLK, GP6, F12, SEC22A, CNDP2, ITK, BANP, H4C6, DNAJB5, ACVR1B, ELOVL1, ABCA11P, PPIH,
JADE2, SURF1, CYLC1, SNX11, DOCK6, RASA4, RPS7, IRS2, NDUFB8, RORB, SPHK1, TACSTD2, CHIA, PEX16, SS18L2, RITA1, ASB1, TNFRSF8, ZCCHC14, TLR7, PLOD3, ANKRD26, CREBZF, USH2A, VOPP1,
H2BC3, TRMO, GDNF, DAP3, MNMIP1, CLCC1, SMAD9, PRMT8, ARL6IP5, FAM149B1, SS18, NES, PPIB, ARMC7, H2BC11, GALNT11, CSNK1G1, MPP1, BORCS8, MTSS2, OXA1L, GCNT2, SMARCC1, MRPS11, SEC13,
ALOXE3, RBM28, KRT23, PLPPR2, CIDEC, RPL17, TRIP4, PHKG2, PHF7, SLC25A40, GDF15, HTR1D, ABI2, SYT17, POP1, WDR55, FASTK, ALKBH1, IL4, KRT36, TMED3, H3C1, FRMD4A, MOGS, HEXA,
UPK1A, GUSBP11, MARK3, TBL3, YBX3, ARL8B, SLC11A2, H2BC15, ZFPL1, NIPA2, RFNG, DNAJC3, NCLN, TAF1A, PPP2R3C, LOC729164, NSD3, P2RX3, RNLS, DCAKD, RFXAP, HSF2BP, RPL11, RMND5B, PLIN2,
H2BC13, KAT8, KLHDC10, SAP130, TONSL, SLC35F2, RPL19, KIF1C, PLK4, LLGL1, SOX4, CHCHD3, HNRNPD, ZNF45, SLC9A6, LBR, TINF2, NIF3L1, NDST1, ANP32B, OR1A1, CEBPB, DUSP26, CACTIN, PTBP1,
IFFO1, PRKRIP1, NFX1, PDE3B, CCNB1, GOSR2, HIRIP3, SVIL, SDC1, GID4, ARHGEF18, PCYT1B, EML1, NUDT13, TASOR2, CSNK1A1, COA1, NSD1, TLE6, MANF, CDK13, GSTT2, CFLAR, NUP107, MAGEC2,
NPTXR, ENTPD2, DKK2, PMS2P1, HDAC3, INPPL1, EPS8L1, THYN1, MLYCD, TXNRD2, SSTR1, ARSA, ZNF41, TLX1, BRD7P3, MRPS14, KLK12, COPS7B, LGALS1, CUL5, ITGB4, POLDIP3, AURKA, POLR1F, PCBD1,
ZNF79, UPK3A, MRM1, ATP10B, ABCA12, BPNT2, NXF1, TACC2, SYNE2, ZNF688, SLC7A7, RAB22A, SLC16A8, RCAN3, MCM9, TEP1, GBF1, QPCTL, STX16, DPY19L1P1, SPTB, TOP3A, RHOBTB2, GTSE1, PDIA4,
ANXA7, YES1, IL3, POLA2, ARHGEF5, CCDC28B, ZXDB, HSP90B1, CHRNB1, KPNA1, IK, ZNF510, MAST2, CCHCR1, MED25, VAPB, RNF146, AEN, BIRC5, ARID3A, TMEM39B, PODXL, GPR18, TRAPPC3, NECTIN1,
GREB1L, EIF2B1, ARHGEF2, TAF4, ZNF282, ONECUT2, UBE2D2, PCMT1, ATG4B, MS4A5, CDC25A, NXT1, CYP2U1, SEL1L, DAPK3, DNA2, MAN2B2, NUDT7, SUPT20H, EPB42, KCNH2, FOSL1, ATP7A, ANKHD1, B2M

Set: PHKG2 knockdown 96h HEPG2
